CPC006 A375 24H-peitc-10.0
Homo sapiens, Enrichr library LINCS L1000 Chem Pert

Set type: genes differentially expressed after treatment with a drug or compound
Resource: https://clue.io/

Up-regulated or higher (77):
- CCND1 (cyclin D1)
- FOXC2 (forkhead box C2)
- TGFB2 (transforming growth factor beta 2)
- ADRB3 (adrenoceptor beta 3)
- DAP (death associated protein)
- CCND2 (cyclin D2)
- HNF4G (hepatocyte nuclear factor 4 gamma)
- FAM174C (family with sequence similarity 174 member C)
- TCERG1 (transcription elongation regulator 1)
- MNAT1 (MNAT1 component of CDK activating kinase)
- PTK2B (protein tyrosine kinase 2 beta)
- RFC2 (replication factor C subunit 2)
- GMDS (GDP-mannose 4,6-dehydratase)
- HSD17B11 (hydroxysteroid 17-beta dehydrogenase 11)
- BTF3P11 (basic transcription factor 3 pseudogene 11)
- PRCP (prolylcarboxypeptidase)
- ARL4A (ARF like GTPase 4A)
- GAPDH (glyceraldehyde-3-phosphate dehydrogenase)
- C11orf71 (chromosome 11 open reading frame 71)
- ZNF512B (zinc finger protein 512B)
- OGFOD3 (2-oxoglutarate and iron dependent oxygenase domain containing 3)
- ATXN2L (ataxin 2 like)
- MPC2 (mitochondrial pyruvate carrier 2)
- PMAIP1 (phorbol-12-myristate-13-acetate-induced protein 1)
- NR1H2 (nuclear receptor subfamily 1 group H member 2)
- DYRK2 (dual specificity tyrosine phosphorylation regulated kinase 2)
- CCDC30 (coiled-coil domain containing 30)
- CASP1 (caspase 1)
- GOLGB1 (golgin B1)
- INKA2 (inka box actin regulator 2)
- CCDC177 (coiled-coil domain containing 177)
- PTPN22 (protein tyrosine phosphatase non-receptor type 22)
- H2BC4 (H2B clustered histone 4)
- EGF (epidermal growth factor)
- UBQLN2 (ubiquilin 2)
- TMEM156 (transmembrane protein 156)
- CCL25 (C-C motif chemokine ligand 25)
- ASRGL1 (asparaginase and isoaspartyl peptidase 1)
- KXD1 (KxDL motif containing 1)
- EI24 (EI24 autophagy associated transmembrane protein)
- SYK (spleen associated tyrosine kinase)
- GNL3L (G protein nucleolar 3 like)
- CALU (calumenin)
- B9D2 (B9 domain containing 2)
- GRIK1 (glutamate ionotropic receptor kainate type subunit 1)
- ADCY2 (adenylate cyclase 2)
- UBE2C (ubiquitin conjugating enzyme E2 C)
- P4HA2 (prolyl 4-hydroxylase subunit alpha 2)
- NR0B1 (nuclear receptor subfamily 0 group B member 1)
- ZNF821 (zinc finger protein 821)
- CCDC6 (coiled-coil domain containing 6)
- REG1CP (regenerating family member 1 gamma, pseudogene)
- KIF5C (kinesin family member 5C)
- PPP1CA (protein phosphatase 1 catalytic subunit alpha)
- CERS4 (ceramide synthase 4)
- AP2S1 (adaptor related protein complex 2 subunit sigma 1)
- CRELD2 (CRELD disulfide isomerase 2)
- ATP2B3 (ATPase plasma membrane Ca2+ transporting 3)
- ENTREP3 (endosomal transmembrane epsin interactor 3)
- DGCR6L (DiGeorge syndrome critical region gene 6 like)
- TAF1A (TATA-box binding protein associated factor, RNA polymerase I subunit A)
- CCDC59 (coiled-coil domain containing 59)
- SZRD1 (SUZ RNA binding domain containing 1)
- APOE (apolipoprotein E)
- UTP14A (UTP14A small subunit processome component)
- FUT1 (fucosyltransferase 1 (H blood group))
- ART1 (ADP-ribosyltransferase 1)
- CACNA1G (calcium voltage-gated channel subunit alpha1 G)
- APOC1 (apolipoprotein C1)
- NABP1 (nucleic acid binding protein 1)
- ODR4 (odr-4 GPCR localization factor homolog)
- TCF12 (transcription factor 12)
- CDH3 (cadherin 3)
- C1orf116 (chromosome 1 open reading frame 116)
- PLK1 (polo like kinase 1)
- RAD50 (RAD50 double strand break repair protein)
- TMT1A (thiol methyltransferase 1A)

Down-regulated or lower (66):
MYO1F, P2RY2, GFI1B, CDKN2D, BBLN, CD86, CYP1A1, CALR, RPAP1, POU4F3, KIFBP, BIRC2, FXYD5, FKBP1A, CDC16, ZBTB3, C2orf72, PIK3R3, LSR, KCNN2, NT5DC2, GREM1, DIAPH1, STAT5B, DEGS1,
CES3, NRXN2, ATP8B4, ZC2HC1C, AKT1, DLK2, RBCK1, FKBP14, BLCAP, SYNRG, LMF2, CASKIN2, COL4A6, CLN3, CRB1, ANO10, CPOX, NENF, ABHD5, CD81, DCK, HBB, CRYBB1, ARHGAP33, EP300,
ATRX, DUSP3, IDH2, COL10A1, PEBP1, ATP8B2, FLJ11292, HSD17B12, CD8A, BCL6, AP3S2, DLD, RPL23AP7, BLOC1S1, DPF2, ADAMTS2
